CPC009 A549 6H-BRD-K94390040-10.0
Homo sapiens, Enrichr library LINCS L1000 Chem Pert

Set type: genes differentially expressed after treatment with a drug or compound
Resource: https://clue.io/

Up-regulated or higher (57):
ABL1 ADAMTS8 ADH5 AIMP2 AMACR AMT AMZ2 ARHGAP12 ARHGAP28 ARID1A ATF2 BABAM2 BATF BHLHE40 BUB1 C2CD5 CA12 CACYBP CBFA2T2 CBLL1 CD68 CDC20 CDH3 CDK2 CDK2AP1
CDK4 CFAP45 CHRDL1 CHRND CHRNG CIAPIN1 CIZ1 CLPX CLTA COL6A3 CRISP1 DEXI DLEC1 DLGAP1 DLGAP4 DNAJC9 DSG2 EP400 EPRS1 ERG28 GNB5 GZMH KIAA0753 MEST NAXD
NOTCH1 NTRK2 PROS1 STK10 TMEM259 ZC3H7B ZXDC

Down-regulated or lower (35):
- ARID5B (AT-rich interaction domain 5B)
- ATP5MJ (ATP synthase membrane subunit j)
- BAD (BCL2 associated agonist of cell death)
- BICD1 (BICD cargo adaptor 1)
- CACNA1I (calcium voltage-gated channel subunit alpha1 I)
- CALU (calumenin)
- CAPN10 (calpain 10)
- CASKIN2 (CASK interacting protein 2)
- CD55 (CD55 molecule (Cromer blood group))
- CDKN1C (cyclin dependent kinase inhibitor 1C)
- CENPC (centromere protein C)
- CLDN7 (claudin 7)
- DNASE1L2 (deoxyribonuclease 1 like 2)
- EID1 (EP300 interacting inhibitor of differentiation 1)
- EML3 (EMAP like 3)
- ETF1 (eukaryotic translation termination factor 1)
- GP2 (glycoprotein 2)
- HFE (homeostatic iron regulator)
- LHCGR (luteinizing hormone/choriogonadotropin receptor)
- NOX4 (NADPH oxidase 4)
- NPAS2 (neuronal PAS domain protein 2)
- OGT (O-linked N-acetylglucosamine (GlcNAc) transferase)
- PPIA (peptidylprolyl isomerase A)
- SLF2 (SMC5/6 complex localization factor 2)
- SNHG20 (small nucleolar RNA host gene 20)
- SNTB2 (syntrophin beta 2)
- STAMBP (STAM binding protein)
- SYK (spleen associated tyrosine kinase)
- TBC1D1 (TBC1 domain family member 1)
- TMPRSS3 (transmembrane serine protease 3)
- WASHC3 (WASH complex subunit 3)
- XBP1 (X-box binding protein 1)
- ZNF821 (zinc finger protein 821)
- ZNF83 (zinc finger protein 83)
- ZNF862 (zinc finger protein 862)
